Macitentan_NCI-H2030
Homo sapiens, Harmonizome dataset Tahoe Therapeutics Tahoe 100M Perturbation Atlas

Macitentan perturbation in NCI-H2030 cell line (Tahoe Therapeutics)

Set type: drug perturbation
Association: gene-drug perturbation associations by differential expression of gene following drug perturbation
Measurement: gene expression by RNA-seq

Increased expression (100):
FTH1, MCL1, WDR43, UBR5, HSP90AB1, ITGB1, EEF1A1, PM20D1, KTN1, RBM39, NPM1, RTN4, EEF2, CRIM1, NUP58, PPP1R15A, HNRNPA1, HSPA8, ZFAND3, CCNL1, SYNCRIP, BRD2, GLS2, DNAJC5, RBM25,
NOP58, FGB, WAC, BIRC3, DENND4A, SFPQ, HNRNPU, UBAP2L, MEF2D, ADAM17, YBX1, TRA2A, PUM2, HNRNPM, HNRNPH3, TFPI2, HNRNPA2B1, PNN, HNRNPC, FAM168A, PRRC2C, PPP3CA, RPL3, HDGF, CNOT1,
POU2F1, EIF3H, ACTR3, PTK2, HSPD1, POLR2A, JAK1, PRPF40A, SF1, PPP2R2A, PSMD14, SREK1, PABPC1, BCLAF1, PABPN1, DHX9, ENAH, NR4A2, CAMTA1, HSPA9, RNF145, MATR3, YTHDC1, RSRC2, NPTN,
TPD52, TRA2B, BNIP3L, LRRFIP2, ADAM9, BIRC2, TFG, TPM3, YME1L1, NUP93, STAT3, CHD1, ATP2B1, NXF1, EIF4A2, AFTPH, RABGEF1, HNRNPA3, TNIP1, OSBPL8, RPS2, RAB18, DNAJC1, CENPF, SIN3A

Decreased expression (100):
ROBO2, TXNRD1, TMSB10, THSD4, NRG1, BICC1, FTL, PITPNC1, HSPA5, HSP90AA1, GAPDH, CMIP, RAD51B, NEGR1, HDAC9, MT2A, CXCL8, SIPA1L1, EFNA5, EGFR, ASPH, CAVIN1, UTRN, RPL19, LPP,
DST, ERBIN, NTN4, SVIL, PDE4D, ZBTB20, GLIS3, AK1, NAV3, EHBP1, SRGAP1, CYP1B1, ARHGEF28, BASP1, VPS13B, STC1, TBC1D5, IGF2, PATJ, SUPT3H, MBNL1, DOCK5, TTC28, FLNB, SHANK2,
MTHFD1L, SLC35F3, S100A6, AHNAK, SLC38A2, LDHA, INPP4B, ARHGAP26, NEBL, EIF4G3, ZNF609, TRIO, RPL23, EXT1, BABAM2, ERO1A, IGFBP4, CNKSR3, KCNQ5, HMGA2, UBASH3B, CHD9, DOCK4, MYOF, ZMYND8,
KCNMA1, CUX1, SPIDR, MAML3, RERE, ASAP1, MSRB3, USP34, SYNE2, IER3, ASH1L, FMNL2, FNDC3B, ITGA2, CTNND1, VCL, DYNC1H1, NHSL1, AHR, DENND5B, PARD3B, DOCK10, CSGALNACT1, STRN3, ITFG1
